Gene list: CPC014 MCF7 6H-BRD-K40300908-10.0
Species: Homo sapiens
Database: Enrichr library LINCS L1000 Chem Pert
Set type: genes differentially expressed after treatment with a drug or compound
Resource: https://clue.io/

Up-regulated or higher (7):
MLNR, MBNL1, NPR2, AP2S1, AGRN, MIIP, OR1D2

Down-regulated or lower (17):
- FUBP1 (far upstream element binding protein 1)
- PSG3 (pregnancy specific beta-1-glycoprotein 3)
- GRIN1 (glutamate ionotropic receptor NMDA type subunit 1)
- PIN1 (peptidylprolyl cis/trans isomerase, NIMA-interacting 1)
- ATP6V0D1 (ATPase H+ transporting V0 subunit d1)
- APAF1 (apoptotic peptidase activating factor 1)
- TRPM3 (transient receptor potential cation channel subfamily M member 3)
- MAGOHB (mago homolog B, exon junction complex subunit)
- ADSL (adenylosuccinate lyase)
- HNRNPH2 (heterogeneous nuclear ribonucleoprotein H2)
- GPD2 (glycerol-3-phosphate dehydrogenase 2)
- ADD3 (adducin 3)
- C2 (complement C2)
- IL17RC (interleukin 17 receptor C)
- PPIE (peptidylprolyl isomerase E)
- CD3E (CD3 epsilon subunit of T-cell receptor complex)
- GDNF (glial cell derived neurotrophic factor)
